Organism: Homo sapiens
Source: Enrichr library LINCS L1000 Chem Pert
Set type: genes differentially expressed after treatment with a drug or compound
Resource: https://clue.io/

Up-regulated or higher (14):
- ABI2 (abl interactor 2)
- ADH5 (alcohol dehydrogenase 5 (class III), chi polypeptide)
- AHNAK (AHNAK nucleoprotein)
- C5 (complement C5)
- CBLL1 (Cbl proto-oncogene like 1)
- CCND1 (cyclin D1)
- DSG2 (desmoglein 2)
- DYNC2LI1 (dynein cytoplasmic 2 light intermediate chain 1)
- ELAVL1 (ELAV like RNA binding protein 1)
- HECW1 (HECT, C2 and WW domain containing E3 ubiquitin protein ligase 1)
- HSD17B11 (hydroxysteroid 17-beta dehydrogenase 11)
- NOTCH1 (notch receptor 1)
- PTK2B (protein tyrosine kinase 2 beta)
- SKIC2 (SKI2 subunit of superkiller complex)

Down-regulated or lower (7):
- ALDH9A1 (aldehyde dehydrogenase 9 family member A1)
- ALDOA (aldolase, fructose-bisphosphate A)
- PUS7L (pseudouridine synthase 7 like)
- CLEC1B (C-type lectin domain family 1 member B)
- CD53 (CD53 molecule)
- APOF (apolipoprotein F)
- ATP2B1 (ATPase plasma membrane Ca2+ transporting 1)

Set: CPC006 A375 6H-BRD-K01868942-160.0
